Organism: Homo sapiens
Source: Harmonizome dataset Carcinogenome Chemical Perturbation Carcinogenicity Signatures
Set type: small molecule perturbation
Association: gene-small molecule perturbation associations by differential expression of gene following small molecule perturbation
Measurement: gene expression by L1000 assay

Increased expression (20):
- CYCS (cytochrome c, somatic)
- RPL39L (ribosomal protein L39 like)
- ABCC5 (ATP binding cassette subfamily C member 5)
- NUDT9 (nudix hydrolase 9)
- SNAP25 (synaptosome associated protein 25)
- INPP4B (inositol polyphosphate-4-phosphatase type II B)
- STIMATE (STIM activating enhancer)
- CCL2 (C-C motif chemokine ligand 2)
- GFOD1 (Gfo/Idh/MocA-like oxidoreductase domain containing 1)
- MAPKAPK5 (MAPK activated protein kinase 5)
- PFKL (phosphofructokinase, liver type)
- TXNL4B (thioredoxin like 4B)
- GATA3 (GATA binding protein 3)
- ANO1 (anoctamin 1)
- NOL3 (nucleolar protein 3)
- MGST3 (microsomal glutathione S-transferase 3)
- RFNG (RFNG O-fucosylpeptide 3-beta-N-acetylglucosaminyltransferase)
- IKBKE (inhibitor of nuclear factor kappa B kinase subunit epsilon)
- ADAT1 (adenosine deaminase tRNA specific 1)
- TM9SF2 (transmembrane 9 superfamily member 2)

Decreased expression (38):
UGDH PLK1 TRIB3 LDHD CNDP2 IARS2 ST6GALNAC2 ZNF586 NISCH PRPF4 HMGCS1 EIF5 GNAS OXA1L MTFR1 CCNB1 PEG10 ACAA1 S100A3 ZNF671 PKIG EGF TRAPPC3 ITGB1BP1 IPO13
SLC7A5 HROB GDF15 IFRD2 FOLR3 MEF2B CTNND1 PPOX CNPY3-GNMT GPR12 TCEAL2 NDST2 TSC1

Set: CRCGN012_HEPG2_24H:E20
telone ii 20.1 um perturbation at 24 h in HEPG2 (Carcinogenome)
